# Docetaxel (Trihydrate)_SW48

Organism: Homo sapiens
Source: Harmonizome dataset Tahoe Therapeutics Tahoe 100M Perturbation Atlas
Set type: drug perturbation
Association: gene-drug perturbation associations by differential expression of gene following drug perturbation
Measurement: gene expression by RNA-seq

Docetaxel (Trihydrate) perturbation in SW48 cell line (Tahoe Therapeutics)

Increased expression (100):
- MKI67 (marker of proliferation Ki-67)
- IGFBP3 (insulin like growth factor binding protein 3)
- KLF5 (KLF transcription factor 5)
- MARK3 (microtubule affinity regulating kinase 3)
- RPLP2 (ribosomal protein lateral stalk subunit P2)
- HSPA8 (heat shock protein family A (Hsp70) member 8)
- RPL13A (ribosomal protein L13a)
- EEF1A1 (eukaryotic translation elongation factor 1 alpha 1)
- SEMA3B (semaphorin 3B)
- SRRM2 (serine/arginine repetitive matrix 2)
- ASPM (assembly factor for spindle microtubules)
- GFPT1 (glutamine--fructose-6-phosphate transaminase 1)
- EWSR1 (EWS RNA binding protein 1)
- RPS6 (ribosomal protein S6)
- ZBTB7C (zinc finger and BTB domain containing 7C)
- RPS12 (ribosomal protein S12)
- MYO5B (myosin VB)
- H1-4 (H1.4 linker histone, cluster member)
- ANKRD10 (ankyrin repeat domain 10)
- CAPRIN1 (cell cycle associated protein 1)
- RPS17 (ribosomal protein S17)
- RPL37A (ribosomal protein L37a)
- NAMPT (nicotinamide phosphoribosyltransferase)
- KLC1 (kinesin light chain 1)
- RPL3 (ribosomal protein L3)
- FMNL2 (formin like 2)
- SLK (STE20 like kinase)
- RREB1 (ras responsive element binding protein 1)
- UBR2 (ubiquitin protein ligase E3 component n-recognin 2)
- FAR1 (fatty acyl-CoA reductase 1)
- TXNRD1 (thioredoxin reductase 1)
- XPOT (exportin for tRNA)
- ABHD3 (abhydrolase domain containing 3, phospholipase)
- SPTLC2 (serine palmitoyltransferase long chain base subunit 2)
- FRAS1 (Fraser extracellular matrix complex subunit 1)
- EIF4H (eukaryotic translation initiation factor 4H)
- RPL38 (ribosomal protein L38)
- PSPC1 (paraspeckle component 1)
- EIF3E (eukaryotic translation initiation factor 3 subunit E)
- CKAP2 (cytoskeleton associated protein 2)
- FN1 (fibronectin 1)
- NFXL1 (nuclear transcription factor, X-box binding like 1)
- RPL32 (ribosomal protein L32)
- TM9SF3 (transmembrane 9 superfamily member 3)
- CCNC (cyclin C)
- SYNCRIP (synaptotagmin binding cytoplasmic RNA interacting protein)
- RSL24D1 (ribosomal L24 domain containing 1)
- RPL21 (ribosomal protein L21)
- MTAP (methylthioadenosine phosphorylase)
- LBR (lamin B receptor)
- OGT (O-linked N-acetylglucosamine (GlcNAc) transferase)
- ARAP2 (ArfGAP with RhoGAP domain, ankyrin repeat and PH domain 2)
- ARHGAP22 (Rho GTPase activating protein 22)
- TUBB (tubulin beta class I)
- LURAP1L (leucine rich adaptor protein 1 like)
- PSMD14 (proteasome 26S subunit, non-ATPase 14)
- CPEB2 (cytoplasmic polyadenylation element binding protein 2)
- STRN4 (striatin 4)
- CREB5 (cAMP responsive element binding protein 5)
- MARS1 (methionyl-tRNA synthetase 1)
- GAK (cyclin G associated kinase)
- TNKS2 (tankyrase 2)
- RPS24 (ribosomal protein S24)
- EIF5 (eukaryotic translation initiation factor 5)
- VTI1A (vesicle transport through interaction with t-SNAREs 1A)
- MAP4K3 (mitogen-activated protein kinase kinase kinase kinase 3)
- STIP1 (stress induced phosphoprotein 1)
- DHX9 (DExH-box helicase 9)
- DMTF1 (cyclin D binding myb like transcription factor 1)
- SEM1 (SEM1 26S proteasome subunit)
- TTC17 (tetratricopeptide repeat domain 17)
- NOLC1 (nucleolar and coiled-body phosphoprotein 1)
- MAP3K5 (mitogen-activated protein kinase kinase kinase 5)
- SRFBP1 (serum response factor binding protein 1)
- PIK3C3 (phosphatidylinositol 3-kinase catalytic subunit type 3)
- ITPR3 (inositol 1,4,5-trisphosphate receptor type 3)
- EPS8L2 (EPS8 signaling adaptor L2)
- FDPS (farnesyl diphosphate synthase)
- PDAP1 (PDGFA associated protein 1)
- TMED7 (transmembrane p24 trafficking protein 7)
- LYAR (Ly1 antibody reactive)
- OSBPL8 (oxysterol binding protein like 8)
- MAOB (monoamine oxidase B)
- DDB2 (damage specific DNA binding protein 2)
- ARL8B (ARF like GTPase 8B)
- NME2 (NME/NM23 nucleoside diphosphate kinase 2)
- RBM17 (RNA binding motif protein 17)
- PYGB (glycogen phosphorylase B)
- H1-2 (H1.2 linker histone, cluster member)
- RPS3A (ribosomal protein S3A)
- COL5A2 (collagen type V alpha 2 chain)
- SAFB (scaffold attachment factor B)
- AP1AR (adaptor related protein complex 1 associated regulatory protein)
- PARK7 (Parkinsonism associated deglycase)
- TMSB4X (thymosin beta 4 X-linked)
- BBX (BBX high mobility group box domain containing)
- NCKAP1 (NCK associated protein 1)
- ZNF706 (zinc finger protein 706)
- RPL41 (ribosomal protein L41)
- WDR75 (WD repeat domain 75)

Decreased expression (100):
PTMA, AREG, HSPA5, PHLDA1, HSP90AB1, PABPC1, GAPDH, CD36, TMSB10, EGFR, LDHA, ATXN1, UBC, SERPINB1, EZR, GPRC5A, ACTG1, ANXA1, EEF2, ZFP36L1, EGR1, OXR1, IER3, PCBP2, AHNAK,
ACTN4, HSP90B1, P4HA1, IMMP2L, HSPD1, FAT1, LOC102724023, ERO1A, CD55, CD9, HMGA1, ITPKC, ENO1, VMP1, CCSER1, ARL6IP1, ZNF292, ASNS, EMP1, BIRC3, TSC22D2, LMO7, EEF1G, LOC112694756, ITGA2,
RPS27A, NR4A1, HMGA2, NR4A2, SLC2A1, DOCK5, LAMC2, CPOX, YAP1, AKAP9, LAMB3, SDC4, TGFBR2, AKAP13, PDIA3, RAB1A, S100A10, TXNIP, AKAP12, LRBA, PPFIBP1, NCEH1, POTEF, YWHAZ, HLA-B,
PKM, NAALADL2, CTNNA1, TTC3, NFKBIA, CALU, MED13L, HILPDA, EIF1, KTN1, RAD51B, SEPTIN7, S100A6, PDLIM5, PERP, CD44, SLC12A2, RABGEF1, FOS, SYAP1, TRA2A, EIF4A2, RPLP1, KHDRBS1, ATL2
